Set: Didanosine
Species: Homo sapiens
Database: Enrichr library LINCS L1000 Chem Pert Consensus Sigs
Set type: genes differentially expressed after treatment with a drug or compound
Resource: https://maayanlab.cloud/sigcom-lincs/#/Download

Up-regulated or higher (248):
TFPI2, CHI3L2, SC5D, PALLD, SFTPD, ICAM3, SLC35F2, THSD7A, ABCA3, LAMB3, ATP6V0A4, PLEKHM1, PBX3, XPO7, FUCA1, ADH1B, CD302, TGFB1I1, IFNGR2, HLA-DPB1, ENOPH1, PWP1, EIF5A, ZEB1, PMP22,
SCEL, MAGEA6, BCR, CXCL9, SFTPA2, MAGEA3, FGFR1, ITPR3, MAOB, HLA-DPA1, TMEM97, SLC43A3, ITGA3, CIAO3, YBX3, LPL, MET, ELOVL2, PACSIN2, CD40, AEBP1, TES, RHCG, ARHGDIB, SMCO4,
NT5DC2, POLR3B, ZNF185, ALDH1A1, SYNGR2, SLIT2, ATP10D, MYH11, FABP5, C5AR1, ASCL1, CSRP1, NKX2-1, SERPINB4, FSTL1, DPYD, NCAPD3, SNX10, CHST2, PRMT1, ANGPT1, AHNAK, SPARCL1, SPRY1, RGS1,
AKAP12, TMPO, HCLS1, TLR5, LTBP1, NAGK, PPFIBP2, LTA4H, SEMA5A, RADX, MREG, AHNAK2, NR2F1, DHRS2, ALDH1A3, BEX3, SPP1, SLC39A8, SOX11, ABCC3, TMEM243, TNS3, EPHB2, CST6, ANOS1,
LMO3, F12, C1R, CCDC86, JAM3, ZSCAN18, GPER1, RASL12, SYNM, SCRG1, ADIRF, SUSD5, KRT13, TAGLN, TMEM255A, TUBB2B, SYNRG, CRNN, SGCE, CD163, MRPS7, AIM2, RTN1, EXOC7, PRKCA,
EMP2, CD14, TNC, MCUB, CEBPA, WASHC4, PLA2G2A, C1QB, PBK, TFPI, SFTPC, NAV2, SMC1A, PRKD3, CYFIP1, PLEKHA5, MGLL, ARHGEF10, DBN1, CANT1, TSPYL5, FADS1, PPP1R3C, MAOA, LPCAT1,
NPAS2, RGS5, TMEM176B, JCHAIN, FADS3, S100A2, MBOAT7, MYH10, USP7, TOX, COL9A1, NUP85, SYT17, PAMR1, SPRR2B, EZR, ADORA2B, TMEM45A, VWF, PCDH9, MOXD1, PRKD1, ARHGAP32, SORL1, MYLK,
FOXJ3, SMAD1, TBCD, HOPX, TGM2, FN1, ABCA6, IFRD2, TLR4, CRTAC1, VSIG4, SHCBP1, STK39, PLBD1, MGP, COLEC12, CLU, PLPP3, LHFPL2, LPP, CIT, SFTPB, STAG3, HLA-DQA1, SERPINB3,
DPYSL3, TBC1D16, SIX1, PARD3, ACP2, LAMA3, GAREM1, ADGRF5, KIAA0753, LAMA4, MTUS1, NEBL, EMP1, FMO3, CXCL2, SOD2, BCAT2, CRISPLD2, ALOX15B, ACTG2, FXYD2, A2M, GLTP, HEY1, S100A7,
ABCC4, KANK2, DEPP1, CHST15, FOXC1, PFKP, ADAMTS1, HSPB8, FLI1, CRYBG1, ADGRG6, ARG2, C2CD2, MCOLN1, CCL18, TMPRSS11E, SRPX, POLR3G, LRBA, SRGN, C1S, NETO2, FBN2

Down-regulated or lower (242):
AAMDC, ABHD17A, ACTA1, ACTN1, ADAP1, ADD3, ADM, AGR2, AGT, AGTR1, AK4, AKAP7, AKR1C3, ALB, ALG8, AMMECR1, ANXA3, AOC1, ARMCX1, ARMCX2, ARPP19, ASS1, ATRAID, AZGP1, AZU1,
BPI, BSPRY, CA2, CA4, CALB1, CAPN3, CCK, CCL20, CD36, CDC20, CDH17, CDKN1A, CEACAM1, CEACAM8, CEMIP, CFB, CHGB, CITED2, CKM, CKS2, CLC, CLDN3, CLDN7, CLEC11A, CLIC5,
CLNS1A, CNOT4, COLEC11, COQ8A, COX7A1, CPB1, CRABP1, CRYAB, CST7, CTSG, CTSV, CXCL11, CXCL12, CYBA, CYBRD1, DEFA4, DEPTOR, DIO1, DIRAS2, DKK1, EFHD1, EGLN1, EGR1, EGR3, EGR4,
EIF5, ELANE, ENG, ENO3, ENPP1, EPCAM, EPX, ESR1, ESRP1, FABP1, FOLR1, FXYD3, GAD1, GALC, GALNT3, GAS1, GATA6, GOLGA8H, GPM6B, GSK3B, GSTA1, GSTM3, GTF3A, HDAC9, HEPH,
HIVEP2, HOMER3, IARS2, IDO1, IER5, IFI44L, IFIT1, IFITM1, IKZF1, IL1RN, IL32, INSM1, IPCEF1, ISG15, ITGA4, ITPRID2, KCNE4, KLK10, KLK5, KPNA4, KRT23, LAMP5, LBH, LCN2, LDB3,
LGALS3, LMCD1, LRP2, LSM5, LTF, LY6E, LY75, LYN, MAPK6, MEIS1, MPO, MRPL33, MRPL48, MRPL57, MRPS16, MS4A3, MT1E, MT1F, MT1G, MYBPC2, MYOM2, NELL2, NFATC3, NKG7, NMRK1,
NSG1, NTS, OASL, OLFM4, OLFML3, OSBPL1A, P4HA1, PADI2, PAK1, PCNA, PDCD4, PDE2A, PDGFC, PDP1, PEBP1, PEG3, PHACTR1, PHLDA1, PIP, PKP2, PLAAT3, PLAUR, PLEKHB1, PLK2, PLOD2,
PODXL, PPA1, PPM1H, PRG2, PROM1, PRSS21, PSMD6, PSPC1, PSTPIP2, PTGS2, PYCARD, QDPR, QPRT, RAB11FIP1, RBP1, RHOBTB1, RNASE2, RNASE3, RNF167, RPS27L, RRAGC, RRS1, RSF1, RSRP1, S100A6,
SCAND1, SCG5, SCGB1D2, SCGB2A1, SCGB2A2, SERPINB2, SERPINI1, SH3YL1, SLC25A24, SLC26A3, SLC27A2, SLC30A1, SLC7A8, SNAP25, SPIN1, SST, ST6GALNAC2, STC2, STK26, TCEAL1, TENT5A, TESC, TFF1, TGFB1, TGFBR3,
THAP12, THOC7, THY1, TNNC1, TNNT1, TRAPPC3, TSNAX, TSPOAP1, UBE2V2, VSNL1, VTCN1, WT1, XK, ZFP36L2, ZG16, ZNF165, ZNF91
